Mecp2 KO mouse GSE8720 sample 2418
Mus musculus, Enrichr library Gene Perturbations from GEO

Study: GSE8720
Set type: genes differentially expressed after knockdown, knockout, mutation or overexpression of the named gene
Resource: http://www.ncbi.nlm.nih.gov/geo/

Up-regulated or higher (287):
Rps27rt, St8sia2, Cavin2, Zdhhc23, Pdcd4, Gsn, Kdm3a, 2310058N22Rik, Rbms3, Dock11, Dusp16, A330023F24Rik, Gpr101, AI448984, Rps6ka5, Rfx5, Neurod1, Spata13, Cks2, 2810043O03Rik, Plpp3, St8sia6, Tns2, Slc8b1, 2610027H17Rik,
Ftx, Lypd6, Susd4, Steap2, Foxo3, Pmp22, Ddb2, Ptprg, Usp6nl, Mt1, Oasl2, Gal, Epha4, Ldlrad3, Napepld, Cebpa, Cd9, E230008J23Rik, Clstn2, Ptpn3, 2310050P20Rik, Slit1, Parp4, Dab1, Arhgap22,
Mei1, Syt2, D19Ertd409e, Shisa9, Tenm3, Actn2, Pald1, Khdrbs3, Lrrc75a, Prex1, Pam, Hmgn3, A430061O12Rik, Usp2, 1110038B12Rik, Bcl6, Ggt1, Ramp1, Fam167a, B2m, Rmnd5a, Apba2, Elmo3, Mreg, Clic4,
Ociad2, AU021025, Gm13205, Slc25a18, Dipk2a, Cpne3, Ssbp2, Gng11, Spsb4, D4Ertd617e, LHFP, Tcerg1l, Rerg, Stk24, Fam53b, Gprc5b, Cttnbp2, Ntsr1, Appl2, Ccl21a, Rgcc, Lrrc20, Rpl39l, Plekhg4, Prkd1,
Rassf3, Alk, BC048546, Ppm1e, LOC552901, Tgfbr3, Col18a1, Mcub, Abtb3, Rbp4, Scgn, Nt5dc1, Kcnk2, Atp1a2, Spcs3, Specc1, Spsb1, A930035D04Rik, Doc2b, H2-T23, Lrrn3, Rbak, Lrrc36, Creb3l2, Abcc4,
Tshz1, Cbln1, Vav3, Cblb, Pde8a, F2r, Ldb2, Lrig1, Nr3c2, Pdcd5, Gm17396, Abtb2, Pon2, Cntnap4, Hecw2, Ntm, Vipr2, Arhgap42, Ferry3, Inpp5a, A730059M13Rik, Lypd6b, Apoe, Ctso, Camk1d,
Gm2136, Bmper, Hs3st6, Ranbp17, C77097, Slit3, Glul, Gria1, Asl, 5730433K22Rik, Klf15, Tent5a, Tenm4, Man1c1, Myo16, Zfp217, Reln, Fgf12, Nxn, Adgrl2, Dhx35, Fibcd1, Carmil1, Crh, Gab1,
Col4a1, Aldob, Parp12, Fam90a1b, Cemip2, Greb1l, Elmod1, Syt9, Plcl2, Col4a2, Fam163a, 2610206C17Rik, Dlgap2, Rtn4rl1, Rasl11b, Sgcd, Irx3, Gja1, Wipi1, Tafa2, Fam117a, C77651, Kcna5, Tril, Wscd2,
Ppp2r5a, Hivep1, Dram1, Frmd6, 2900019E01Rik, Tox3, Inpp4b, Arap2, Adora1, Tmbim1, Cnn3, 5830408B19Rik, Ifit1, Traf2, Cds1, Slc30a10, Mgat5, Opcml, Gm2590, Cdh4, Gna14, Kcnmb2, Reck, 6030422H21Rik, Kcnh1,
5730458M16Rik, Cracdl, Ca8, Lbr, Mef2c, Timp3, Txndc16, Prelid3a, Niban2, Ptgr3, Igtp, Selenop, Bub1b, Tgfb3, Cnpy1, Chd7, Apol9b, Fbxo32, Gm38457, Slc7a8, Sipa1l1, Csgalnact1, Gpc6, Rell1, Arhgap36,
Zfhx3, 2900016J10Rik, Atp10d, Mbp, Kcnj10, B930095G15Rik, Ephb1, Kcnj12, Rassf8, Zfp521, Aff1, Gadd45a, Nrp1, Mtmr12, Nrp2, Gsg1l, Capns2, Chic2, Slc12a7, BB182297, Nt5dc2, Sntg2, Sipa1l2, Sorcs2, Cntn4,
Sparc, Flrt1, Sv2b, Tnni1, Edn3, Tnr, Tmtc2, 4921524J17Rik, Pcsk1n, Uncx, Fam81a, 4833413G10Rik

Down-regulated or lower (312):
S1pr5, Tbl1x, S100a11, Ar, Stat6, Parp16, Slc7a3, Cpxm1, Ift70a2, Slc6a7, Crispld1, Itpr1, Krtap17-1, Nrep, Tspo, Pcdh19, Tafa3, Dpysl3, Ier3, A430108G06Rik, Tusc1, F13a1, Marcksl1, Doc2a, Gm5083,
Cadm4, 7530414M10Rik, Serpinb1b, Abracl, Id2, Krt7, Vwc2l, Tspan4, Acaa1b, Pappa2, Ca11, Neurog2, Diaph3, Cyp4f16, Ppm1j, Gnb1l, Ckmt1, Lgals7, Ebf4, Marcks, Slc6a15, Folr1, Rimbp3, Arhgdig, Klf4,
Hspb1, Magea13, Zdhhc22, Pcdh8, Ak8, Rnase6, 2310034G01Rik, Cntln, Recql4, Cfap299, E430024C06RIK, Chd3, Gltp, Pla2g7, Pla2g4d, 6820408C15Rik, Traf3ip2, Ptgr1, Pcdhb20, Tnfrsf12a, Slc39a12, Ooep, Tmem119, Plcd3, Fam131b,
Ifitm10, Npas4, Tmem141, Rbfox3, Spdef, H2ac18, Golm2, Cd24a, 5730407M17Rik, Rnaseh2c, Rasl10a, Cgref1, Ppp1r1a, Aldh1a1, Spag6, Gap43, Tm4sf5, Sidt1, Gls2, Ppp1r14c, Efcab12, Gpx3, Zfp1008, Ghrh, Gpr162,
Gstt2, Gab3, Slc23a4, Zfp931, Gm14326, H2ac25, Cabcoco1, Nudt17, Rab26, Mki67, Alg13, Gabrg1, Rnf227, Sult2b1, Dgkq, Cela2a, Bfsp2, 9330109K16Rik, Pkib, Pgm2l1, Spin2c, Gatm, Tmem35a, 2410124H12Rik, H2bc22,
Dppa2, Spag4, Arhgef15, Rdh12, Slc5a5, Vstm2a, Cpne9, Csrp3, Snhg3, Unc119, Loricrin, Grhl1, Gast, H1f2, 1700007L15Rik, Syce1, Prr18, Fam89a, Ephx2, Mymk, Gm14288, Pierce1, Itga7, Pirt, Mcf2,
Shisa3, Nfkbie, Cyb5r1, Sqor, Parm1, Ccn3, Plod1, Hsd17b10, Mdh1b, Hpca, Gm9748, C1qtnf3, Kntc1, Cdkn1a, Cdo1, Cfap206, Srpk3, Klhl1, Ackr3, Slco4c1, Nnmt, Hapln4, Cdh7, Sema4a, LOC100047957,
Agrp, Gm7420, Kcnk6, Spink8, Fam47e, Mmp17, Cbln2, Bpifb1, Nudt12, Macrod1, Islr2, Itm2a, Gstk1, Fxyd7, Hsph1, Oas1d, Arxes1, Mctp1, Kcnk4, Ccdc177, Rflna, Pip5kl1, 2310030G06Rik, Vamp8, C130026L21Rik,
Crb1, Gm14419, Npr3, Zfp52, Adgre1, Slc27a3, Fhit, Rab34, S1pr3, Slc18b1, Gpx2, Gm19345, Thbs4, Coro1a, Wls, C130057M05Rik, Btla, Klhl4, Bmp2, Gdpd2, Rab29, Tmem40, Wnt2, AI451250, 6330409D20Rik,
Pld2, Zfp458, Calcr, Rprml, Col17a1, Tmem170, Rdh5, Dach2, 4930423K06Rik, 1200015M12Rik, Fxyd5, Pgam2, Ern2, Calhm5, Efnb3, Dnah7b, Plin5, Hc, Ppa2, Xlr3b, Psat1, Itpripl2, Sytl2, Ptger4, Sprn,
Guca1a, Ptgs2, Wnk4, Megf10, Cox7a1, Socs2, Slitrk5, Pafah1b3, Glra2, Speer4a1, Ppargc1a, Fgf11, Spink10, Stbd1, Adamts1, Ecel1, Krt19, Cdhr1, Dnah7a, 1700012B09Rik, H2bc4, Nrbp2, Ydjc, Cd1d1, 9630010G10Rik,
Gas2l3, Tacr3, Hmgcr, Tmtc4, 5730403I07Rik, Gm20735, Zfp324, Mal2, Slco1c1, Klk1b27, Rras, Slc10a3, Ehbp1l1, Pla2g3, Best1, Trip6, Slc46a1, Pcsk1, Adcyap1, Gm20559, Kif4, Irs1, Gm6297, Tmem121, 2610034E01Rik,
D930028M14Rik, Spata31f1b, Gria3, Rsph4a, Cd99l2, Arrb2, Maoa, Efna3, Cd164l2, Mir1931, Mettl5, Paqr4
